Organism: Homo sapiens
Source: Enrichr library LINCS L1000 Chem Pert
Set type: genes differentially expressed after treatment with a drug or compound
Resource: https://clue.io/

Up-regulated or higher (148):
ABCA1, ABHD4, ACP5, ADAMTS5, AHNAK2, ANGPTL2, ANXA4, ATF4, BHLHE41, BTG1, CAMLG, CBLB, CCNB1IP1, CD44, CD55, CDIPT, CDK19, CDKN1B, CELF2, CFD, CNPPD1, COL3A1, CREBL2, CSNK2A2, CST1,
CTBP2, CTDSP2, CTSB, CTSK, DCN, DDX3Y, DIAPH2, DNAJB2, DSTYK, EGFR, EIF1AY, EIF3F, EIF4B, FAXDC2, FBLN1, FOXO4, FZD5, GABARAPL1, GBP2, GCC2, GPNMB, GPR137B, GRN, GULP1, H2AC25,
H2BC5, HBP1, HDAC9, HECA, HES1, HLA-E, HOMER2, HSD17B11, IFITM1, IGBP1, IGF1R, ITM2B, ITPR3, KLHL21, KLHL24, LAMA3, LEFTY1, LETMD1, LGALS3, LITAF, LTA4H, LXN, MAF, MAOA, MARF1,
MATN2, MKRN1, MMP1, MOAP1, MTCH1, MTSS1, MXI1, N4BP2L1, NBR1, NDRG1, NMRK1, NOP53, NOTCH2NLA, NPC1, NPC2, NPIPB3, NUPR1, OLFML2A, OPTN, PABPC4, PAEP, PDCD4, PDK4, PELI2, PGLS,
PIK3IP1, PLEKHA5, PLIN2, PLPP1, PPFIBP2, RALA, RB1CC1, RELB, RETREG2, RIOK3, RNASE4, RNASET2, RRAGC, SAT1, SDCBP, SELENOP, SERINC1, SERPINF1, SMAP1, SMIM7, SMPDL3A, SNHG32, SOD2, SOX4, SPATA20,
SPG11, SPON2, SQSTM1, ST3GAL5, ST6GALNAC2, STAP2, STX7, TFPI, TFPI2, TMEM45A, TNFSF10, TPP1, TSC22D3, TSPAN1, TUBA1A, TXNIP, VAT1, VPS41, WDR45, WDTC1, YPEL5, ZNF277, ZNF91

Down-regulated or lower (119):
- POLA2 (DNA polymerase alpha 2, accessory subunit)
- LSM4 (LSM4 homolog, U6 small nuclear RNA and mRNA degradation associated)
- HSPA5 (heat shock protein family A (Hsp70) member 5)
- IGHM (immunoglobulin heavy constant mu)
- FEN1 (flap structure-specific endonuclease 1)
- LPL (lipoprotein lipase)
- ATAD2 (ATPase family AAA domain containing 2)
- LMNB1 (lamin B1)
- TIMM8B (translocase of inner mitochondrial membrane 8 homolog B)
- SRM (spermidine synthase)
- CDC7 (cell division cycle 7)
- GINS1 (GINS complex subunit 1)
- PLK1 (polo like kinase 1)
- UAP1 (UDP-N-acetylglucosamine pyrophosphorylase 1)
- PDE4B (phosphodiesterase 4B)
- IDI1 (isopentenyl-diphosphate delta isomerase 1)
- G3BP1 (G3BP stress granule assembly factor 1)
- CENPU (centromere protein U)
- ZWINT (ZW10 interacting kinetochore protein)
- CENPE (centromere protein E)
- ELAVL1 (ELAV like RNA binding protein 1)
- JMJD6 (jumonji domain containing 6, arginine demethylase and lysine hydroxylase)
- HMGCS1 (3-hydroxy-3-methylglutaryl-CoA synthase 1)
- PCNA (proliferating cell nuclear antigen)
- HSPE1 (heat shock protein family E (Hsp10) member 1)
- RFC3 (replication factor C subunit 3)
- ANXA3 (annexin A3)
- RANBP1 (RAN binding protein 1)
- DNAJC9 (DnaJ heat shock protein family (Hsp40) member C9)
- IGLV2-23 (immunoglobulin lambda variable 2-23)
- CTPS1 (CTP synthase 1)
- MCM3 (minichromosome maintenance complex component 3)
- IARS1 (isoleucyl-tRNA synthetase 1)
- POP5 (POP5 ribonuclease P/MRP subunit)
- TUBG1 (tubulin gamma 1)
- NME1 (NME/NM23 nucleoside diphosphate kinase 1)
- CNN3 (calponin 3)
- MCM6 (minichromosome maintenance complex component 6)
- EBP (EBP cholestenol delta-isomerase)
- SKP2 (S-phase kinase associated protein 2)
- MCM10 (minichromosome maintenance 10 replication initiation factor)
- PRSS23 (serine protease 23)
- MALL (mal, T cell differentiation protein like)
- DTL (denticleless E3 ubiquitin protein ligase adapter)
- DHCR24 (24-dehydrocholesterol reductase)
- ARPC5L (actin related protein 2/3 complex subunit 5 like)
- MYBL2 (MYB proto-oncogene like 2)
- POLE2 (DNA polymerase epsilon 2, accessory subunit)
- SNRPD1 (small nuclear ribonucleoprotein D1 polypeptide)
- STMN1 (stathmin 1)
- KPNA2 (karyopherin subunit alpha 2)
- SNRPG (small nuclear ribonucleoprotein polypeptide G)
- TCL1A (TCL1 family AKT coactivator A)
- PDIA4 (protein disulfide isomerase family A member 4)
- SDC1 (syndecan 1)
- UBE2S (ubiquitin conjugating enzyme E2 S)
- TYMS (thymidylate synthetase)
- ICMT (isoprenylcysteine carboxyl methyltransferase)
- NOLC1 (nucleolar and coiled-body phosphoprotein 1)
- SMC2 (structural maintenance of chromosomes 2)
- RPA3 (replication protein A3)
- EZH2 (enhancer of zeste 2 polycomb repressive complex 2 subunit)
- INSIG1 (insulin induced gene 1)
- MCM5 (minichromosome maintenance complex component 5)
- CSE1L (chromosome segregation 1 like)
- MELK (maternal embryonic leucine zipper kinase)
- SRSF2 (serine and arginine rich splicing factor 2)
- VRK1 (VRK serine/threonine kinase 1)
- MRPS16 (mitochondrial ribosomal protein S16)
- ELOVL6 (ELOVL fatty acid elongase 6)
- MCM2 (minichromosome maintenance complex component 2)
- ACSL1 (acyl-CoA synthetase long chain family member 1)
- FASN (fatty acid synthase)
- TSPAN13 (tetraspanin 13)
- PARP2 (poly(ADP-ribose) polymerase 2)
- DDIT4 (DNA damage inducible transcript 4)
- IFRD2 (interferon related developmental regulator 2)
- VCP (valosin containing protein)
- CDC25A (cell division cycle 25A)
- PCLAF (PCNA clamp associated factor)
- PBK (PDZ binding kinase)
- CYTL1 (cytokine like 1)
- RUVBL1 (RuvB like AAA ATPase 1)
- ITGA6 (integrin subunit alpha 6)
- CCNA2 (cyclin A2)
- ENO1 (enolase 1)
- ASF1B (anti-silencing function 1B histone chaperone)
- TRIP13 (thyroid hormone receptor interactor 13)
- TSC22D2 (TSC22 domain family member 2)
- SDF2L1 (stromal cell derived factor 2 like 1)
- LMNB2 (lamin B2)
- HSPH1 (heat shock protein family H (Hsp110) member 1)
- NDUFB6 (NADH:ubiquinone oxidoreductase subunit B6)
- CKS2 (CDC28 protein kinase regulatory subunit 2)
- SCD (stearoyl-CoA desaturase)
- MSMO1 (methylsterol monooxygenase 1)
- STIP1 (stress induced phosphoprotein 1)
- H2AX (H2A.X variant histone)
- TFDP1 (transcription factor Dp-1)
- MYCBP (MYC binding protein)
- MYBL1 (MYB proto-oncogene like 1)
- SYNCRIP (synaptotagmin binding cytoplasmic RNA interacting protein)
- MCM4 (minichromosome maintenance complex component 4)
- EIF4E (eukaryotic translation initiation factor 4E)
- H4C3 (H4 clustered histone 3)
- HNRNPAB (heterogeneous nuclear ribonucleoprotein A/B)
- PARP1 (poly(ADP-ribose) polymerase 1)
- DHCR7 (7-dehydrocholesterol reductase)
- SRSF7 (serine and arginine rich splicing factor 7)
- ASPH (aspartate beta-hydroxylase)
- HSPA8 (heat shock protein family A (Hsp70) member 8)
- GINS2 (GINS complex subunit 2)
- HACD3 (3-hydroxyacyl-CoA dehydratase 3)
- CKS1B (CDC28 protein kinase regulatory subunit 1B)
- TK1 (thymidine kinase 1)
- TUBB4B (tubulin beta 4B class IVb)
- EIF4G1 (eukaryotic translation initiation factor 4 gamma 1)
- MCAM (melanoma cell adhesion molecule)
- RRM2 (ribonucleotide reductase regulatory subunit M2)

Gene set: LJP006 HME1 24H-GSK-2126458-1.11
